Organism: Homo sapiens
Source: Enrichr library LINCS L1000 Chem Pert
Set type: genes differentially expressed after treatment with a drug or compound
Resource: https://clue.io/

Up-regulated or higher (157):
MNAT1, ARHGAP35, CCDC25, REEP5, ATP6V1E1, CIB2, UTP14A, KLF3-AS1, PLCB3, EIF2B3, CHMP4A, ASPA, MSX1, DGAT1, TMCO1, ANKRD36BP2, NUSAP1, NRIP3, CTRB2, PSMB8, AGRN, HIGD1B, LAP3, ACO2, NREP,
PRKAG2, AKR1B1, NPTN, STIMATE, DEFB1, HNF4G, NR0B2, PTK2B, BRS3, AP2S1, HSPB1, CEP72, BTD, SFN, APLNR, ATP2B3, ANKS1B, HSP90B1, SLC30A3, PATZ1, ARHGAP33, APPBP2, HNRNPAB, CEP135, NSMAF,
CLEC16A, ARHGAP28, CSF2RA, SOS2, PYCR1, HOXB8, BSPRY, SFI1, DTNB, NABP1, HEMK1, MARS1, LAMB4, APOE, DERA, GLRX3, ERG, MELK, TRA2A, BBX, ABCA4, AMT, AKAP8L, BCLAF1, CLCN7,
ISOC1, C11orf71, CCHCR1, BAG3, KIF5C, ATP11A, AQP1, ITGB3BP, ACSBG1, CCR9, COQ8A, DKK3, CASP1, HERC6, GAPDH, DYRK1B, LSM14A, XK, UBE2C, ANK1, AMPH, AKAP9, DSN1, ADRA1A, FPGS,
RFC2, GYG2, MAP3K7, BAZ2A, IL1RN, NPTX1, TKFC, ABCA6, CA12, CYP3A43, CDC42, EN1, AMZ2, ABCA5, IL16, EDEM3, APOC1, AURKA, PRCP, FBXL12, TLCD3A, REG1CP, C5, ARHGAP32, ADH5,
DMD, CCDC59, MPIG6B, FNBP1, PPP2R5B, APOO, PLCE1, LOXL3, TMEM97, DNAI2, CD24, ATG13, GTF2H3, ELAC2, DYNLT1, DICER1, ATG4B, IDS, RNH1, KXD1, ZKSCAN5, CST8, NOTCH1, FSCN1, SLC52A1,
DSG2, MYOZ2, CARMIL1, NR0B1, UBE3B, PPP2R5C, NQO2

Down-regulated or lower (73):
- AAK1 (AP2 associated kinase 1)
- AAMDC (adipogenesis associated Mth938 domain containing)
- ARB2A (ARB2 cotranscriptional regulator A)
- ARID5B (AT-rich interaction domain 5B)
- ATP2A3 (ATPase sarcoplasmic/endoplasmic reticulum Ca2+ transporting 3)
- ATP9A (ATPase phospholipid transporting 9A)
- B4GALT1 (beta-1,4-galactosyltransferase 1)
- BLK (BLK proto-oncogene, Src family tyrosine kinase)
- CAMK2B (calcium/calmodulin dependent protein kinase II beta)
- CAPN1 (calpain 1)
- CAPNS1 (calpain small subunit 1)
- CASKIN2 (CASK interacting protein 2)
- CASP3 (caspase 3)
- CCDC33 (coiled-coil domain containing 33)
- CD1E (CD1e molecule)
- CD82 (CD82 molecule)
- CDC25C (cell division cycle 25C)
- CDC27 (cell division cycle 27)
- CEP97 (centrosomal protein 97)
- COMT (catechol-O-methyltransferase)
- COPB2 (coat protein complex I subunit beta 2)
- COX7A2 (cytochrome c oxidase subunit 7A2)
- CRYZ (crystallin zeta)
- CSGALNACT2 (chondroitin sulfate N-acetylgalactosaminyltransferase 2)
- CYLC1 (cylicin 1)
- DAZAP1 (DAZ associated protein 1)
- DLK2 (delta like non-canonical Notch ligand 2)
- DMTF1 (cyclin D binding myb like transcription factor 1)
- DTX2 (deltex E3 ubiquitin ligase 2)
- EIF4EBP1 (eukaryotic translation initiation factor 4E binding protein 1)
- EPS8L1 (EPS8 signaling adaptor L1)
- ERG28 (ergosterol biosynthesis 28 homolog)
- FBRS (fibrosin)
- FEV (FEV transcription factor, ETS family member)
- FGFR2 (fibroblast growth factor receptor 2)
- FPR2 (formyl peptide receptor 2)
- GABPB1-IT1 (GABPB1 intronic transcript)
- GATA2 (GATA binding protein 2)
- GZMK (granzyme K)
- HNRNPH2 (heterogeneous nuclear ribonucleoprotein H2)
- ID4 (inhibitor of DNA binding 4)
- IDUA (alpha-L-iduronidase)
- IGF2BP2 (insulin like growth factor 2 mRNA binding protein 2)
- IGFALS (insulin like growth factor binding protein acid labile subunit)
- IL1R1 (interleukin 1 receptor type 1)
- IL20RA (interleukin 20 receptor subunit alpha)
- IL27RA (interleukin 27 receptor subunit alpha)
- JMJD6 (jumonji domain containing 6, arginine demethylase and lysine hydroxylase)
- KHDC4 (KH domain containing 4, pre-mRNA splicing factor)
- KIAA0509
- LEPR (leptin receptor)
- LPGAT1 (lysophosphatidylglycerol acyltransferase 1)
- MAGOHB (mago homolog B, exon junction complex subunit)
- MAPKBP1 (mitogen-activated protein kinase binding protein 1)
- MFNG (MFNG O-fucosylpeptide 3-beta-N-acetylglucosaminyltransferase)
- NALF2 (NALCN channel auxiliary factor 2)
- NPC1 (NPC intracellular cholesterol transporter 1)
- NR1H2 (nuclear receptor subfamily 1 group H member 2)
- NUDT18 (nudix hydrolase 18)
- OXA1L (OXA1L mitochondrial inner membrane insertase)
- PCLAF (PCNA clamp associated factor)
- PDE4DIP (phosphodiesterase 4D interacting protein)
- PHC1 (polyhomeotic homolog 1)
- PPIA (peptidylprolyl isomerase A)
- PREPL (prolyl endopeptidase like)
- SGF29 (SAGA complex associated factor 29)
- STAT5B (signal transducer and activator of transcription 5B)
- SUGCT (succinyl-CoA:glutarate-CoA transferase)
- TACC2 (transforming acidic coiled-coil containing protein 2)
- TERT (telomerase reverse transcriptase)
- TMEM267 (transmembrane protein 267)
- TNFRSF4 (TNF receptor superfamily member 4)
- ULK2 (unc-51 like autophagy activating kinase 2)

Gene list: CPC006 SKLU1 6H-BRD-K92317137-10.0
